Organism: Homo sapiens
Source: Harmonizome dataset LINCS L1000 CMAP Chemical Perturbation Consensus Signatures
Set type: small molecule perturbation
Association: gene-small molecule associations by differential expression of gene following small molecule perturbation
Measurement: gene expression by L1000 assay

Increased expression (185):
TDP2, MTO1, SMNDC1, RNF139, EEF1A1, EIF1B, DERL1, NDUFV2, ATP6V1H, RTCA, C11orf58, NAPG, F11, TM2D1, EED, PGR, COPB1, ZBTB14, GMNN, GABPB1, ARPC5, SELENOP, PSMA2, TGS1, RANBP9,
ILF2, HOXA1, CCT6A, CEP76, RAB2A, HPS5, SPON1, MYNN, LARP7, LRRC42, BLMH, TMPRSS4, SYPL1, CYP4F12, HLA-DOB, TDO2, ZNHIT3, ACOT13, COL10A1, RPS8, HNRNPC, RPS16, LGI2, CES1, TWSG1,
CRLF3, AQP1, TMPO, PPIG, PLCG2, DLGAP1, HAL, TMEM70, BTG3, CDK5R1, TGM5, MMP19, LEMD3, CDC5L, PSMB1, CTR9, TSG101, FIP1L1, DPM1, CMTM6, BPNT2, ARNT, ADRB3, RCN2, PZP,
PIGC, SP4, GTF2E1, PSMC1, DLGAP2, MRPL18, KHDC4, PSMC2, ATP6V1B2, IL10RB, KAT6A, FBXO9, MTDH, GTF2B, LUC7L2, PRPF38B, RBMX, THBS1, ZNF14, PTGER3, SIAH1, ZNF184, DLX5, TMEM168, CYP2E1,
YIPF5, PTS, RPS7, BRAF, GPR137B, SLPI, TOX4, AKAP11, THAP1, NFYB, SLC6A2, SERINC1, ABT1, MRFAP1L1, PSMA1, EMC7, TCAF1, SEC62, ANXA10, DAZAP2, HOXD11, PTAFR, YTHDF2, SDHB, RPS6,
ROCK1, WASHC5, PLSCR1, OSBPL11, ATXN1, UFL1, PHF20L1, CPT1A, GAS1, B2M, OLFML2B, USP16, EBAG9, BNIP2, PEX12, MMADHC, MTMR4, ULBP2, CFAP20, DHFR, LRP12, SMARCA5, CHCHD2, TSPAN3, KRCC1,
MOB1A, PUS3, GPRIN2, P2RY10, ZDHHC13, SELENOF, TMEM14B, DUSP14, DONSON, SPCS1, ADAM28, GGNBP2, RPS3A, COIL, PDYN, RPL15, GPR75, CLDND1, PSMD6, F5, ELP3, CPB2, TMED10, FGB, UPK1B,
ZNF778, ASCC1, MOB4, ADNP, CAPZA2, NAA11, LANCL2, MAGEL2, PNN, IGF1

Decreased expression (221):
SCO2, EFHD2, TLE1, TIMM44, GDPD5, DNAJB2, FSTL1, ABHD17A, SLC25A13, DALRD3, SAMD4A, LGALS1, IGF2BP2, TNFRSF25, NOP2, KCNK12, ICAM2, PRKCA, PLK2, EIF2D, TXN2, FST, CSNK1G2, LCK, ROGDI,
CD247, UBE2L3, SSBP2, SLC75A1, LONP1, NME3, VPS37B, ACSS3, RPL23AP7, ASB9, RAI14, TRADD, APBA3, ITGA7, INPP5K, PGGHG, CD3D, PPM1F, MLF2, PIGQ, LZTR1, ADM, STUB1, TAB1, MPG,
SCLY, HCRTR1, CNGA3, TWNK, CSNK1E, TSPAN4, DNM1L, ZMIZ1, LAS1L, MCAT, TLE2, METTL22, CAPN11, HGS, CDADC1, LYPLA2, MAST2, TNFSF12, SGSM3, TPI1, DGCR8, CHRNA1, TRIM3, DENND2A, GNA11,
GNA12, CER1, TAS2R9, MAN1B1, PKIG, TLE5, INTS11, GGA1, LHPP, THPO, BDNF, CCDC82, SCN4A, CAPRIN2, LYZ, LIN28A, TXNRD2, ZAP70, GPR32, GGT1, DNAJC11, GRID2, CHKB, RHBDL1, H1-0,
PHB2, NAT9, TTC38, MLST8, PLVAP, PRR5, PFN1, RHOT2, PARP12, GAS2L1, SLC9A2, ANXA2, GAK, LGI1, NME4, TRMT1, FLNC, OCEL1, CLCN4, SCARF1, HSD3B1, DNAJC28, ERBB2, TRIO, ADGRE2,
LCT, RUNX2, TRHDE, ARF3, GRK5, PPP1R14D, MICAL1, PAX6, SRRD, CARD9, HYI, ASPSCR1, SLC25A1, PRKAR1B, RHBDF1, GCAT, THAP7, VIM, CD160, BPY2, ROBO3, TXLNG, FBXL15, AXL, ACOX3,
OLFML2A, SPATA20, SMAD3, LILRA2, WDR45, BMP2, CENPT, BBLN, CD320, ZRSR2, PXDN, SVIL, YARS2, SLC47A1, GALNT6, APBA2, PLEKHA5, KCNJ3, ECI1, KDM4C, TULP3, KCNE1, KLF7, MTG1, PDLIM4,
SPATA6, MYO3A, ARMH3, CHST7, CRACDL, FABP7, ARIH2, GLRA1, MAST4, ZZEF1, ABLIM1, MAZ, GTPBP1, TCTA, TNMD, HOXB8, TUBAL3, RASSF1, MICALL2, NAA40, MED15, NFE2L2, PDGFA, TRIOBP, CDKL5,
PACSIN3, DECR2, PBXIP1, TGFB1I1, SMUG1, ARHGEF10, RBCK1, LINC00939, TAPBPL, CLEC16A, URB1, PPM1E, FABP3, SH2B1, ARHGAP22, GNAT1, HOMER3, MUC3A, BTBD2, ECE1, BCS1L

Gene list: BRD-K19106745
